Organism: Homo sapiens
Source: Harmonizome dataset CM4AI KOLF21J CRISPRi Gene Perturbation Atlas
Set type: gene perturbation
Association: gene-gene perturbation associations by differential expression of gene A following perturbation of gene B
Measurement: gene expression by RNA-seq

Increased expression (384):
ZDHHC24, PCDHB5, DNAJA4, ASIC4, SNX7, ESCO1, POLR3B, HTR2B, DRD4, WDR62, USP43, MOK, MXRA7, NPAS1, ATPAF2, RUNDC3B, C11orf52, NFATC2, NR2E3, BMPER, KCNAB2, FAM227A, CCDC74A, ANKMY1, PSKH2,
RTN4RL2, DPH7, C6orf136, DENND2D, SDHAF1, KPNA7, WNT5B, CES2, TWNK, DFFB, HAAO, FOXL2NB, MESP2, TZMP1, TADA2A, SLC67A2, AP1G2, THOP1, LENG8, KLRD1, LRRTM1, MEI4, USP21, SPAG17, PIGO,
SOX8, ADAMTS5, CARD10, DNER, FIGNL1, AGMAT, PARP3, PLEK, ZNF747, IKBKE, TINAGL1, MTRF1L, KIRREL2, IER3, TOR4A, HORMAD2, SERPINF2, GPD1L, RLN2, MX1, CCDC33, SMURF2, GNAZ, ADH4, SPATC1,
TMC8, HSPBAP1, FTSJ1, IL18R1, DCLRE1B, ZNF30, DNAH2, LHX1, GSG1, BRINP3, SPESP1, ZBTB42, SLC25A42, CDKN2D, CPLX1, LMO1, SH3BP5L, CACNA1B, NUDT8, ASB18, GYPE, KDM6B, SIRT2, RFPL2, TNFAIP2,
HAUS1, HAUS3, DGKA, SNX22, APOBEC3G, ANO8, ACSL1, TPRG1L, CMKLR1, OR51M1, NGEF, FASTKD5, VSIG1, F3, FAM107A, METTL1, GPR139, CEP131, ZFP3, OVOL1, STX19, KCNQ4, UNC5CL, SPMIP6, LOC124906010,
H4C6, IHO1, TERB1, TMEM266, ODAD4, PIERCE2, ATOSB, BMAL1, H2BC21, BRD3OS, MINDY4, MELTF, SAPCD1, ZNF528, PRR3, CCDC120, LRRCC1, AMBP, EDAR, PTGDR2, SLC25A14, CRAT, RRAGB, SVEP1, SYNJ1,
SLFN12, IL12RB2, COX7A1, SOX21, ATP13A1, LOC390937, NCAN, GUCA1B, SPDYE18, TAF6L, CD44, FAM186B, LECT2, C1QTNF3, RUNX3, ZAN, BBS10, HSPB6, REC114, MYH11, IAPP, ZNF776, TOP3B, ZNF570, SGSM2,
NPNT, CXCL16, MEP1B, ARL11, PCTP, SEC14L6, PLAT, HDAC6, SV2C, CLRN2, STK38L, SCML1, TIGD4, RARA, OAZ3, NIPAL2, TCIRG1, NPHS1, SH2D4A, SHISA4, VILL, ABCG2, PRSS51, CELA2B, RAB39B,
ZKSCAN4, SPATA32, TMEM150B, ONECUT2, C3orf70, NFS1, LRRC36, TRMT2B, APOM, TFAP2D, PALMD, TMEM132E, KCNK6, LRRN2, RUMY3, SPATA45, NLE1, RIBC1, NBPF20, GFY, MMAA, SLC35F4, ERVV-2, ZNF114, RIN1,
EXD1, PLA2G2C, CDC42EP4, SPIN2B, ADAM12, TEX22, CAMKK1, CALCOCO1, FSD1L, SEC14L4, FOS, PROK2, RELN, CHRNA3, LRRC17, SLCO2B1, CHST2, LY96, RWDD2A, RNF208, SPHKAP, IFFO2, INSM1, HIGD2B, IFI35,
GSDMB, IL18BP, ICAM1, SDHB, ZNF311, SLC34A2, CORIN, PTPN7, CLEC2L, EYA4, COL5A3, IDNK, RUMY1, C4orf33, GMIP, TGM1, GREM1, AMACR, TMEM213, SCTR, ALG14, CHRDL1, NPEPPS, NTNG1, PYGM,
USH2A, ANXA4, ADAM29, VPS37B, KCNJ13, FGF11, TMEM220, KCNK13, SLC27A3, TMPO, SMCO2, RAB3IL1, ADIRF, ST8SIA5, MGAT3, SEMA7A, MAN2B2, ARMCX1, TMEM86A, TANC2, SAMD3, STRN3, EAPP, RMND5A, RAB3GAP2,
CRYGD, COL4A5, RALYL, GAMT, TNK2, OGG1, UACA, MACROH2A1, HSPB1, DENND4B, BAG2, NAP1L2, BTBD1, FXR1, THOC2, PPP2R2D, INSIG1, ADD2, TOX3, TDG, MTOR, CCNY, HNRNPH2, ENTREP3, PRXL2C,
OIP5, ACSS2, LOXL1, CCDC178, TRIM8, RSPH3, INSL3, RGS3, CENPL, PI4KA, SCUBE3, MTERF1, TRPV4, ADSS1, PRICKLE2, SNURF, A4GALT, PCYT2, CCDC88A, MYB, SNX21, FN3KRP, PLEKHF2, UHMK1, MAP3K20,
LIN28B, CCNA2, ATP2A1, FBN1, SACM1L, LRFN1, NCDN, BACH2, RORB, CISD3, TTL, FAM117B, RP9, KCNQ5, PRPF40B, RBM28, CTDSPL2, RUFY3, MATR3, MMD, TRMT61A, LRRC4, ZNF585A, NKAIN4, HSD17B3,
FAM78B, LCORL, RHOB, REEP6, CARNMT1, ZFYVE9, GRK2, TRMT5, CIZ1

Decreased expression (214):
ZNF143 BAD MALT1 NTS TRIQK ERP44 KBTBD7 CXXC1 PLGRKT MRGBP ZNF821 SRP9 BICD2 ZNF66 DELE1 PLSCR1 ERVK3-1 ZMYND19 SEC22A DUSP3 ADAM9 VPS36 DOC2A BBS1 SRFBP1
FHDC1 TMCC1 BSCL2 DGCR6L VWDE HLCS NMNAT3 TSKU HEXA CRY1 RTCA VLDLR RARRES1 PCLO LTO1 TSEN15 TRAPPC6A SLC35D2 NSMCE3 HDDC3 UNC13B UFC1 GLUD1 PAGR1 UBLCP1
DIDO1 BLTP3A MTX1 USF2 NUDT16L1 ACTR3B BANF1 PSMB4 SPTBN2 LMBR1L CDK5RAP3 KGD4 GRK6 C5orf24 SLC24A2 ADIPOR1 NMRK1 POLG URB1 DNAJA3 PLK1 DTD2 TMED7 OTUD3 SCAF1
SIRT3 OTULINL KIRREL1 CHCHD4 ANAPC4 RDM1 LPAR1 H2AC20 GRIK3 SCPEP1 MUC3A C19orf81 CYP1B1 SMG9 GSTCD PUF60 H1-3 UGGT1 ARNT PDZD4 EIF2AK1 TTC38 ZCCHC2 NR3C1 ZNF18
PROKR2 PIGW MNT XDH HDHD3 DPP9 POMP ADGRG6 MTNAP1 TUBGCP5 PDE4A ARC PIP4P1 FDX2 H2AC21 PRXL2B CBARP COMMD9 NEURL4 TUBE1 LYRM9 ZNF280B CXorf38 LRP10 MFSD2B
POGLUT2 SYVN1 RNF103 PHLDB1 THBS2 EEF2KMT EEF1AKMT4 COLGALT2 UBAP1L MAPT PLOD1 ABCB5 EIF3C RIPPLY3 CHST14 FRMPD3 PMS2 GATM DTNBP1 PSMA3 FAHD2A RAB22A MCAT EFHC2 ABCG1
GLYATL1 ENTPD1 TCP10L KCNN1 ALKBH3 CYP27A1 APLP1 CRELD2 TMEM222 ART5 ADAM15 PKN3 CCDC172 ZFAT ZNF180 ZNF189 XKR9 TRAPPC6B QPCT KCTD18 ZNF34 B4GALNT4 TEN1 MARS2 ZNF490
DERL3 HSD11B2 SP8 AGMO PAMR1 VANGL1 COQ2 DOCK3 PKN1 ULK1 ZBTB37 FRG1 DEK GUCD1 TMEM64 DENND11 RAP1A MYH14 CXADR REX1BD CIB1 SAMTOR LAMA2 SYNGR1 UPP1
GFOD2 DHRS3 RANBP3 GSK3A RETREG3 ACAD11 RIMS1 DDR1 BET1 DHCR7 TEAD2 RORA LARP7 NUDT15

Gene set: DCAF13
DDB1 and CUL4 associated factor 13.  (NCBI Entrez Gene Database, 25879)
